Organism: Homo sapiens
Source: Enrichr library RNAseq Automatic GEO Signatures Human
Set type: genes differentially expressed between conditions of a GEO RNA-seq study

Up-regulated or higher (250):
ABCA7, ABCC10, ABHD5, ACAT2, ACER3, ACO1, ADAM15, ADD3, AK3, AMOT, ANGPTL5, ANK1, ANKFN1, APLP2, ARHGAP18, ARHGAP23, ARL15, ARL4A, ATOSA, ATP1A1, ATP2B1, ATP6AP1, ATP6V1B2, ATP8A1, B2M,
BTG2, C1QTNF1, CARMIL1, CAVIN2, CCDC85B, CCDC9B, CCND3, CD68, CDC25B, CDC42EP2, CEP126, CHTF8, CMBL, COG4, COQ10B, CPOX, CPT1A, CREG1, CRYZ, CTSC, CYB5A, CYTH2, DAG1, DEPDC7, DGKZ,
DNAI3, DNAJA1, DOCK11, DONSON, E2F7, ELAC2, EPB41, EPDR1, FAM111A, FAM43A, FAM53C, FBXO22, FDPS, FDX1, FGL2, FITM2, FLRT2, FOXL2, G6PD, GAPVD1, GDPD5, GGH, GNA14, GNG11, GOLPH3L,
GPAT4, GPSM2, GPX1, GPX4, GRK5, GRN, GSG1, HEXB, HMOX2, HS6ST1, HSD17B10, HSDL2, HSPA1A, ICMT, IDS, IFI6, IFIT2, IL13RA2, IL6R, IQCE, IRAG1, IRAK2, KANK1, KIAA0513, KIF3B,
KLF4, KLHDC8B, KLHL36, KRT18, LPIN3, LPXN, LRPAP1, LRRC17, MAP2, MAPRE3, MGAT2, MMP15, MPZL1, MRS2, MSH4, MTRF1L, NABP1, NACC2, NAMPT, NBEAL2, NBL1, NBPF3, NCKAP5, NCOA4, NECTIN3,
NEMP1, NKIRAS1, NR0B1, NSDHL, OCRL, OGFRL1, PAG1, PALMD, PBXIP1, PCYT2, PDE5A, PHF1, PHYH, PI4K2A, PID1, PIDD1, PIK3R1, PIK3R2, PITRM1, PLEKHF2, PLEKHM1, PLK2, PLPP1, PLXNA2, PLXNB1,
PNP, POLH, POLR2L, PPM1F, PPP6R1, PRCP, PRELP, PRPSAP2, PSKH1, PSMB9, RAB23, RABGGTB, RAET1E, RASSF2, RBM47, RDH5, RECQL, RENBP, RETSAT, RFK, RFPL4B, RFWD3, RHBDF1, RIN3, RNPEP,
RPA1, RRM2B, RTL5, S100A3, S1PR3, SAMD9L, SAP130, SCARB1, SCRIB, SEC11C, SENP8, SERPINI1, SESN1, SFXN3, SH3D19, SLC27A4, SLC35E4, SLC38A4, SLFN12, SMPD1, SNN, SNX19, SOCS1, SORL1, SOX15,
SP100, SPART, SPATA18, SRGN, ST6GALNAC5, STAMBPL1, STAT6, STK36, TAF7, TAP1, TAS2R1, TCIRG1, TCN2, TENT5C, TFPI, TFPI2, THBD, TIGAR, TJP2, TLE4, TLR5, TM4SF1, TM7SF2, TMEM229B, TMEM64,
TNXB, TOMM34, TOR4A, TP53I3, TRAFD1, TRIM21, TRIM22, TRIM26, TRIM3, TSC22D4, TSPAN4, TSPYL4, TUBA4A, TUBG1, TXN, URGCP, VANGL1, WBP1L, WIZ, XPNPEP1, ZBTB47, ZC3H7B, ZNF271P, ZNF672, ZNFX1

Down-regulated or lower (250):
AC234582.1, ACSS1, ADAM17, ADAMTS12, ADAMTS2, ADAMTSL1, ADARB1, ADM, ADSS1, AFF3, AKT3, ALDH1A3, ALKBH7, ANGPT1, ANGPTL1, ARAP3, ARHGEF6, ARID5B, ATF3, BAG2, BCL6, BCOR, BMI1, BMPER, BNC2,
BOC, C1D, C1orf52, C1orf54, CACNA1C, CADM3, CASD1, CBARP, CCBE1, CCDC8, CCDC80, CCDC86, CCN4, CCNB1IP1, CD44, CDH13, CDK3, CEMIP, CEND1, CHD2, CHD9, CHRD, CILP2, CLDND1, CMKLR1,
COL12A1, COL6A3, COL7A1, CPEB1, CPNE2, CREBZF, CSGALNACT2, CXXC5, DDIT4, DEPP1, DICER1, DIO2, DIRAS1, DYNC2I1, EBF4, EHBP1, EIF3D, EIF3K, EIF4EBP1, ETNK2, ETV6, EVA1A, FAM168A, FAM86B1, FAP,
FBXO17, FGF7, FIBIN, FMNL3, FNDC3B, FOXD1, FZD7, GAS1, GAS7, GLI2, GNB4, GOLGA2P7, GOLT1B, GPC4, GPR137B, GTPBP2, HEMK2, HOXA11, HR, IER3, IFNWP19, IGDCC4, IL11, INHBB, INHBE,
INTS6, IRF2BP2, IRX3, JAZF1, JMJD1C, KAT6B, KCNIP3, KCNK15, KCTD15, KCTD18, KCTD9, KIF26B, KLF2, LBH, LTBP1, MACROD1, MAMDC4, MAML2, MBOAT1, MDFIC, MDK, MEIS3, MELTF, MFAP5, MRGBP,
MSTN, MT1E, MT1M, MT1X, MTCL1, MTF1, MTSS2, MYL3, MYLK, NACA, NEDD9, NEK6, NFKBIZ, NNMT, NOTCH3, NPAS2, NR2C2, NRP1, NSL1, NUPR1, OTUD4, PAGR1, PALLD, PAN3, PARP16,
PBRM1, PCDH1, PCNX1, PDGFD, PFKFB3, PHACTR3, PHF13, PIANP, PLAGL1, PLEKHH2, PODNL1, POFUT4, PPIF, PPIL3, PPP3R1, PRDM2, PRPSAP1, PRRT2, PRRX2, PRXL2C, PSD2, PTH1R, PTX3, RAB27A, RAB39B,
RAB42, RARA, RBIS, RIMKLB, RP11-420L9.2, RP11-437B10.1, RP11-572P18.1, RP11-958N24.1, RPL32P29, RPL35, RPL37A, RPL39, RPS16, RPS17, RPS28, RPS6KA3, RSPO4, RUNX1, SBF2, SCMH1, SEC24A, SENP7, SEPTIN5, SERTAD4, SGCD,
SH3BP1, SIX1, SLC38A5, SLC9B2, SMG1P7, SMO, SNRPE, SNX18, SOX8, SPOCK1, SPOPL, SPRED2, SRGAP1, SRM, STAG1, SUPT4H1, SV2A, TCF7L2, TEAD1, TEX29, TGFB1, TGFBR1, THAP2, THBS1, THBS3,
TMED1, TMEFF1, TMEM176A, TMEM54, TMEM9, TNC, TNS3, TRIB2, TSHZ3, TSLIG3B, UBE2E3, USP34, USP46, UXT, VEGFA, VGLL3, VMP1, WARS2, WIPF1, ZC3HAV1L, ZEB1, ZNF292, ZNF423, ZNF519, ZNF621

Gene set: Fibroblasts Supt4H1 Sirna Treatment GSE83484 1
Study: GSE83484
